Organism: Homo sapiens
Source: Harmonizome dataset Carcinogenome Chemical Perturbation Carcinogenicity Signatures
Set type: small molecule perturbation
Association: gene-small molecule perturbation associations by differential expression of gene following small molecule perturbation
Measurement: gene expression by L1000 assay

Increased expression (26):
- ABCC5 (ATP binding cassette subfamily C member 5)
- PPARG (peroxisome proliferator activated receptor gamma)
- SKIC8 (SKI8 subunit of superkiller complex)
- INPP4B (inositol polyphosphate-4-phosphatase type II B)
- E2F2 (E2F transcription factor 2)
- P4HTM (prolyl 4-hydroxylase, transmembrane)
- CYCS (cytochrome c, somatic)
- CXCR4 (C-X-C motif chemokine receptor 4)
- CSK (C-terminal Src kinase)
- CHMP6 (charged multivesicular body protein 6)
- CXCL2 (C-X-C motif chemokine ligand 2)
- LPAR2 (lysophosphatidic acid receptor 2)
- RRAGA (Ras related GTP binding A)
- ANO1 (anoctamin 1)
- DYNLT3 (dynein light chain Tctex-type 3)
- EGF (epidermal growth factor)
- ANO10 (anoctamin 10)
- BAMBI (BMP and activin membrane bound inhibitor)
- COPS7A (COP9 signalosome subunit 7A)
- NUDT9 (nudix hydrolase 9)
- FRZB (frizzled related protein)
- SRC (SRC proto-oncogene, non-receptor tyrosine kinase)
- CORO1A (coronin 1A)
- PTPN1 (protein tyrosine phosphatase non-receptor type 1)
- ZWINT (ZW10 interacting kinetochore protein)
- ZNF334 (zinc finger protein 334)

Decreased expression (30):
ADI1, ST6GALNAC2, DNM1L, LDHD, VAT1, HSD17B11, KDM3A, TLR4, CDKN1B, CASP7, DERA, RFC2, TXNDC9, ETFB, ZNF586, CD58, RHEB, SLC7A5, SPAG4, HERPUD1, ATP6V1D, SYF2, SUPV3L1, HLA-DMA, OXA1L,
PDS5A, GRWD1, AKAP8, NRIP1, HEBP2

Gene list: CRCGN014_HEPG2_3H:M07
pyrazinamide 39.6 um perturbation at 3 h in HEPG2 (Carcinogenome)
